fluphenazine-490
Homo sapiens, Harmonizome dataset CMAP Signatures of Differentially Expressed Genes for Small Molecules

Set type: small molecule perturbation
Association: gene-small molecule associations by differential expression of gene following small molecule perturbation
Measurement: gene expression by microarray

Increased expression (99):
- ADAM22 (ADAM metallopeptidase domain 22)
- ADD2 (adducin 2)
- ADH6 (alcohol dehydrogenase 6 (class V))
- AIM2 (absent in melanoma 2)
- ANK2 (ankyrin 2)
- ARHGAP35 (Rho GTPase activating protein 35)
- ATG12 (autophagy related 12)
- ATP1B2 (ATPase Na+/K+ transporting subunit beta 2)
- ATXN2 (ataxin 2)
- C1QTNF1 (C1q and TNF related 1)
- CARD14 (caspase recruitment domain family member 14)
- CASP1 (caspase 1)
- CCN4 (cellular communication network factor 4)
- CD28 (CD28 molecule)
- CD300C (CD300c molecule)
- CD44 (CD44 molecule (IN blood group))
- CDH4 (cadherin 4)
- CFAP70 (cilia and flagella associated protein 70)
- CHRNA3 (cholinergic receptor nicotinic alpha 3 subunit)
- CHRNB2 (cholinergic receptor nicotinic beta 2 subunit)
- CHRNB3 (cholinergic receptor nicotinic beta 3 subunit)
- CLCN5 (Cl-/H+ antiporter 5)
- COL1A2 (collagen type I alpha 2 chain)
- CREM (cAMP responsive element modulator)
- CYP19A1 (cytochrome P450 family 19 subfamily A member 1)
- DAB2 (DAB adaptor protein 2)
- DNAJC4 (DnaJ heat shock protein family (Hsp40) member C4)
- DPEP1 (dipeptidase 1)
- DSC2 (desmocollin 2)
- DSCAM (DS cell adhesion molecule)
- EFNB3 (ephrin B3)
- ELAVL4 (ELAV like RNA binding protein 4)
- FRS3 (fibroblast growth factor receptor substrate 3)
- GAD2 (glutamate decarboxylase 2)
- GDF3 (growth differentiation factor 3)
- GLRX (glutaredoxin)
- GPR173 (G protein-coupled receptor 173)
- GUCY1A1 (guanylate cyclase 1 soluble subunit alpha 1)
- HAP1 (huntingtin associated protein 1)
- HIVEP3 (HIVEP zinc finger 3)
- HMX1 (H6 family homeobox 1)
- IDI2-AS1 (IDI2 antisense RNA 1)
- IGLL3P (immunoglobulin lambda like polypeptide 3, pseudogene)
- IL12RB1 (interleukin 12 receptor subunit beta 1)
- INSIG1 (insulin induced gene 1)
- KCNJ9 (potassium inwardly rectifying channel subfamily J member 9)
- KIR2DS1 (killer cell immunoglobulin like receptor, two Ig domains and short cytoplasmic tail 1)
- KLF6 (KLF transcription factor 6)
- KLHL25 (kelch like family member 25)
- MS4A1 (membrane spanning 4-domains A1)
- MSMO1 (methylsterol monooxygenase 1)
- NDST4 (N-deacetylase and N-sulfotransferase 4)
- NELL2 (neural EGFL like 2)
- NIPSNAP3B (nipsnap homolog 3B)
- NNAT (neuronatin)
- NPPA (natriuretic peptide A)
- NTRK3 (neurotrophic receptor tyrosine kinase 3)
- OBSL1 (obscurin like cytoskeletal adaptor 1)
- PDZD7 (PDZ domain containing 7)
- PI4K2A (phosphatidylinositol 4-kinase type 2 alpha)
- PRRG3 (proline rich and Gla domain 3)
- PSG6 (pregnancy specific beta-1-glycoprotein 6)
- PTPRT (protein tyrosine phosphatase receptor type T)
- RBL2 (RB transcriptional corepressor like 2)
- RGS17 (regulator of G protein signaling 17)
- RGS4 (regulator of G protein signaling 4)
- RHOQ (ras homolog family member Q)
- RPS2 (ribosomal protein S2)
- RUNDC3A (RUN domain containing 3A)
- SALL2 (spalt like transcription factor 2)
- SCARA3 (scavenger receptor class A member 3)
- SEMA6B (semaphorin 6B)
- SEZ6L (seizure related 6 homolog like)
- SGK2 (serum/glucocorticoid regulated kinase 2)
- SIGLEC7 (sialic acid binding Ig like lectin 7)
- SLC12A6 (solute carrier family 12 member 6)
- SLC13A3 (solute carrier family 13 member 3)
- SLC6A3 (solute carrier family 6 member 3)
- SMARCD3 (SWI/SNF related BAF chromatin remodeling complex subunit D3)
- SOD2 (superoxide dismutase 2)
- SPN (sialophorin)
- STAB1 (stabilin 1)
- STARD5 (StAR related lipid transfer domain containing 5)
- STX2 (syntaxin 2)
- SUSD4 (sushi domain containing 4)
- TCF3 (transcription factor 3)
- THBS3 (thrombospondin 3)
- TNNT3 (troponin T3, fast skeletal type)
- TNS2 (tensin 2)
- TPT1 (tumor protein, translationally-controlled 1)
- TSPAN32 (tetraspanin 32)
- TTR (transthyretin)
- UBE4B (ubiquitination factor E4B)
- UNC93B1 (unc-93B1 regulator of TLR signaling)
- USP2 (ubiquitin specific peptidase 2)
- WDR48 (WD repeat domain 48)
- WIPF1 (WAS/WASL interacting protein family member 1)
- ZFR (zinc finger RNA binding protein)
- ZNF589 (zinc finger protein 589)

Decreased expression (99):
- AKTIP (AKT interacting protein)
- ALX3 (ALX homeobox 3)
- AMDHD2 (amidohydrolase domain containing 2)
- AMPD1 (adenosine monophosphate deaminase 1)
- APOLD1 (apolipoprotein L domain containing 1)
- ARRB2 (arrestin beta 2)
- AXIN1 (axin 1)
- BCL7B (BAF chromatin remodeling complex subunit BCL7B)
- BICRA (BRD4 interacting chromatin remodeling complex associated protein)
- BMS1 (BMS1 ribosome biogenesis factor)
- BSCL2 (BSCL2 lipid droplet biogenesis associated, seipin)
- CA11 (carbonic anhydrase 11 (inactive))
- CAMTA2 (calmodulin binding transcription activator 2)
- CD5 (CD5 molecule)
- CENPE (centromere protein E)
- CLCN2 (chloride voltage-gated channel 2)
- CORO1A (coronin 1A)
- CYP46A1 (cytochrome P450 family 46 subfamily A member 1)
- DCLRE1A (DNA cross-link repair 1A)
- DTWD1 (DTW motif tRNA-uridine aminocarboxypropyltransferase 1)
- DUSP22 (dual specificity phosphatase 22)
- DYNC1I1 (dynein cytoplasmic 1 intermediate chain 1)
- ECHDC1 (ethylmalonyl-CoA decarboxylase 1)
- EFNA1 (ephrin A1)
- EIF2AK2 (eukaryotic translation initiation factor 2 alpha kinase 2)
- ELP3 (elongator acetyltransferase complex subunit 3)
- ESRP2 (epithelial splicing regulatory protein 2)
- EVPL (envoplakin)
- EXOSC10 (exosome component 10)
- EXOSC9 (exosome component 9)
- FAN1 (FANCD2 and FANCI associated nuclease 1)
- FOXRED2 (FAD dependent oxidoreductase domain containing 2)
- GALR3 (galanin receptor 3)
- GATC (glutamyl-tRNA amidotransferase subunit C)
- GOLM1 (golgi membrane protein 1)
- H1-2 (H1.2 linker histone, cluster member)
- HINFP (histone H4 transcription factor)
- HIRIP3 (HIRA interacting protein 3)
- HOXA4 (homeobox A4)
- HOXC4 (homeobox C4)
- HSPBP1 (HSPA (Hsp70) binding protein 1)
- IFIT3 (interferon induced protein with tetratricopeptide repeats 3)
- IFT56 (intraflagellar transport 56)
- JMJD4 (jumonji domain containing 4)
- LCP1 (lymphocyte cytosolic protein 1)
- LMAN2L (lectin, mannose binding 2 like)
- LMTK1 (lemur tail kinase 1)
- LRP3 (LDL receptor related protein 3)
- METTL8 (methyltransferase 8, tRNA N3-cytidine)
- MFAP2 (microfibril associated protein 2)
- MRTO4 (MRT4 homolog, ribosome maturation factor)
- MTRF1 (mitochondrial translation release factor 1)
- NES (nestin)
- NMNAT2 (nicotinamide nucleotide adenylyltransferase 2)
- NOD1 (nucleotide binding oligomerization domain containing 1)
- NXF2 (nuclear RNA export factor 2)
- PAN2 (poly(A) specific ribonuclease subunit PAN2)
- PHLPP1 (PH domain and leucine rich repeat protein phosphatase 1)
- PHOX2B (paired like homeobox 2B)
- PIGH (phosphatidylinositol glycan anchor biosynthesis class H)
- PIK3C2B (phosphatidylinositol-4-phosphate 3-kinase catalytic subunit type 2 beta)
- PLA2G12A (phospholipase A2 group XIIA)
- PMM1 (phosphomannomutase 1)
- PODXL2 (podocalyxin like 2)
- POMT2 (protein O-mannosyltransferase 2)
- POP1 (POP1 ribonuclease P/MRP subunit)
- PRKCD (protein kinase C delta)
- RNF220 (ring finger protein 220)
- RPS6KA1 (ribosomal protein S6 kinase A1)
- RRP9 (ribosomal RNA processing 9, U3 small nucleolar RNA binding protein)
- SACS (sacsin molecular chaperone)
- SLC16A6 (solute carrier family 16 member 6)
- SLC28A1 (solute carrier family 28 member 1)
- SLC4A2 (solute carrier family 4 member 2)
- SLC9A8 (solute carrier family 9 member A8)
- SMPD2 (sphingomyelin phosphodiesterase 2)
- SNRNP35 (small nuclear ribonucleoprotein U11/U12 subunit 35)
- SNX6 (sorting nexin 6)
- SOX12 (SRY-box transcription factor 12)
- SOX21 (SRY-box transcription factor 21)
- STAB2 (stabilin 2)
- TEDC2 (tubulin epsilon and delta complex 2)
- TKFC (triokinase and FMN cyclase)
- TMEM176A (transmembrane protein 176A)
- TMSB4Y (thymosin beta 4 Y-linked)
- TTC4 (tetratricopeptide repeat domain 4)
- UCHL1 (ubiquitin C-terminal hydrolase L1)
- UNC13B (unc-13 homolog B)
- UQCC1 (ubiquinol-cytochrome c reductase complex assembly factor 1)
- WDR13 (WD repeat domain 13)
- ZFP30 (ZFP30 zinc finger protein)
- ZFP36 (ZFP36 zinc finger CCCH-type)
- ZIC1 (Zic family zinc finger 1)
- ZNF286A (zinc finger protein 286A)
- ZNF580 (zinc finger protein 580)
- ZNF84 (zinc finger protein 84)
- ZNHIT2 (zinc finger HIT-type containing 2)
- ZNRD2 (zinc ribbon domain containing 2)
- ZNRF4 (zinc and ring finger 4)
